Set: CPC006 SW948 6H-bjm-ctd2-9-10.0
Species: Homo sapiens
Database: Enrichr library LINCS L1000 Chem Pert
Set type: genes differentially expressed after treatment with a drug or compound
Resource: https://clue.io/

Up-regulated or higher (126):
- AASS (aminoadipate-semialdehyde synthase)
- ACSF2 (acyl-CoA synthetase family member 2)
- ADH5 (alcohol dehydrogenase 5 (class III), chi polypeptide)
- ADRA2B (adrenoceptor alpha 2B)
- AHCYL2 (adenosylhomocysteinase like 2)
- AMDHD2 (amidohydrolase domain containing 2)
- ANXA2P1 (annexin A2 pseudogene 1)
- ANXA2P2 (annexin A2 pseudogene 2)
- AP1M2 (adaptor related protein complex 1 subunit mu 2)
- AP2S1 (adaptor related protein complex 2 subunit sigma 1)
- APOC4 (apolipoprotein C4)
- APOE (apolipoprotein E)
- AQP1 (aquaporin 1 (Colton blood group))
- ARHGAP28 (Rho GTPase activating protein 28)
- ARHGEF15 (Rho guanine nucleotide exchange factor 15)
- ARHGEF3 (Rho guanine nucleotide exchange factor 3)
- ARID4B (AT-rich interaction domain 4B)
- ARIH2 (ariadne RBR E3 ubiquitin protein ligase 2)
- ARMH3 (armadillo like helical domain containing 3)
- ARPC2 (actin related protein 2/3 complex subunit 2)
- ASB4 (ankyrin repeat and SOCS box containing 4)
- ASIC2 (acid sensing ion channel subunit 2)
- ASRGL1 (asparaginase and isoaspartyl peptidase 1)
- ASXL2 (ASXL transcriptional regulator 2)
- ATG12 (autophagy related 12)
- ATG9A (autophagy related 9A)
- ATP11A (ATPase phospholipid transporting 11A)
- ATP6V0E1 (ATPase H+ transporting V0 subunit e1)
- AZGP1P1 (AZGP1 pseudogene 1)
- BAP1 (BRCA1 associated deubiquitinase 1)
- BMP7 (bone morphogenetic protein 7)
- BRCA2 (BRCA2 DNA repair associated)
- CA6 (carbonic anhydrase 6)
- CACYBP (calcyclin binding protein)
- CAPZA2 (capping actin protein of muscle Z-line subunit alpha 2)
- CARMIL1 (capping protein regulator and myosin 1 linker 1)
- CASP10 (caspase 10)
- CAT (catalase)
- CCHCR1 (coiled-coil alpha-helical rod protein 1)
- CCKBR (cholecystokinin B receptor)
- CDC40 (cell division cycle 40)
- CNPY4 (canopy FGF signaling regulator 4)
- COLGALT2 (collagen beta(1-O)galactosyltransferase 2)
- COQ8A (coenzyme Q8A)
- COX7C (cytochrome c oxidase subunit 7C)
- CPA2 (carboxypeptidase A2)
- CREB3L1 (cAMP responsive element binding protein 3 like 1)
- CTSE (cathepsin E)
- CTTN (cortactin)
- CUL4B (cullin 4B)
- CYP2W1 (cytochrome P450 family 2 subfamily W member 1)
- DCTD (dCMP deaminase)
- DDIT4 (DNA damage inducible transcript 4)
- DHX9 (DExH-box helicase 9)
- DNAI2 (dynein axonemal intermediate chain 2)
- DNASE1L1 (deoxyribonuclease 1 like 1)
- DUT (deoxyuridine triphosphatase)
- EDEM2 (ER degradation enhancing alpha-mannosidase like protein 2)
- EDEM3 (ER degradation enhancing alpha-mannosidase like protein 3)
- EPS8 (EGFR pathway substrate 8, signaling adaptor)
- ERLIN1 (ER lipid raft associated 1)
- ESR1 (estrogen receptor 1)
- FAM149B1 (family with sequence similarity 149 member B1)
- FBLN2 (fibulin 2)
- FOXI1 (forkhead box I1)
- FRMPD1 (FERM and PDZ domain containing 1)
- GLP2R (glucagon like peptide 2 receptor)
- GOLGA1 (golgin A1)
- GPR22 (G protein-coupled receptor 22)
- GULP1 (GULP PTB domain containing engulfment adaptor 1)
- GYS1 (glycogen synthase 1)
- H2BC21 (H2B clustered histone 21)
- HACL2 (2-hydroxyacyl-CoA lyase 2)
- HEBP1 (heme binding protein 1)
- HEMK1 (HemK methyltransferase 1, mitochondrial release factors N(5)-glutamine)
- HLF (HLF transcription factor, PAR bZIP family member)
- HLTF (helicase like transcription factor)
- HMX1 (H6 family homeobox 1)
- HNRNPH2 (heterogeneous nuclear ribonucleoprotein H2)
- HSPA13 (heat shock protein family A (Hsp70) member 13)
- IFNA14 (interferon alpha 14)
- IGKC (immunoglobulin kappa constant)
- IL27RA (interleukin 27 receptor subunit alpha)
- INHBE (inhibin subunit beta E)
- ISL1 (ISL LIM homeobox 1)
- ITGA4 (integrin subunit alpha 4)
- ITGB3 (integrin subunit beta 3)
- JAK3 (Janus kinase 3)
- KCNF1 (potassium voltage-gated channel modifier subfamily F member 1)
- KCNK5 (potassium two pore domain channel subfamily K member 5)
- KIF5C (kinesin family member 5C)
- LST1 (leukocyte specific transcript 1)
- MAP2K2 (mitogen-activated protein kinase kinase 2)
- MEIS3P1 (Meis homeobox 3 pseudogene 1)
- MPIG6B (megakaryocyte and platelet inhibitory receptor G6b)
- MTMR7 (myotubularin related protein 7)
- MVB12B (multivesicular body subunit 12B)
- NBR1 (NBR1 autophagy cargo receptor)
- NCR3 (natural cytotoxicity triggering receptor 3)
- NPBWR2 (neuropeptides B and W receptor 2)
- NR2F6 (nuclear receptor subfamily 2 group F member 6)
- NRG1 (neuregulin 1)
- NUP93 (nucleoporin 93)
- OAT (ornithine aminotransferase)
- OGT (O-linked N-acetylglucosamine (GlcNAc) transferase)
- PATJ (PATJ crumbs cell polarity complex component)
- PKP3 (plakophilin 3)
- PMP22 (peripheral myelin protein 22)
- PMPCA (peptidase, mitochondrial processing subunit alpha)
- PNLIPRP2 (pancreatic lipase related protein 2 (gene/pseudogene))
- PPIL2 (peptidylprolyl isomerase like 2)
- PRKAG2 (protein kinase AMP-activated non-catalytic subunit gamma 2)
- PSMD9 (proteasome 26S subunit, non-ATPase 9)
- SH3BP5 (SH3 domain binding protein 5)
- SNCA (synuclein alpha)
- SNHG20 (small nucleolar RNA host gene 20)
- SPACA9 (sperm acrosome associated 9)
- ST3GAL6 (ST3 beta-galactoside alpha-2,3-sialyltransferase 6)
- TCERG1 (transcription elongation regulator 1)
- TCF20 (transcription factor 20)
- UBE2C (ubiquitin conjugating enzyme E2 C)
- UBQLN2 (ubiquilin 2)
- UTP14A (UTP14A small subunit processome component)
- VAV3 (vav guanine nucleotide exchange factor 3)
- WWOX (WW domain containing oxidoreductase)
- XYLB (xylulokinase)

Down-regulated or lower (62):
ABCF3, ABHD5, ACAA2, ADD3, AMOT, ANK1, ASPH, ATP5MJ, BAD, BCAT1, BCL7A, BLNK, BLOC1S1, CACNB1, CASKIN2, CASP2, CDKL3, CHL1, COPB2, COPZ1, CRK, DAXX, DCUN1D4, DSP, EGFR,
ELK4, EPRS1, ERBB3, FEN1, FXYD6, GNA12, GOLGB1, GP2, GUCY1B2, H2BC8, HESX1, HNRNPL, HOXB8, HROB, HSPA1A, IGHM, IL16, KDSR, LIPA, MYBL2, MYL9, NHLRC2, NRAS, PLEKHM1, RPL39L,
STAT5B, TIMM17B, UBE2L6, XBP1, ZMYM2, ZMYND11, ZNF862, ZNF91, ZSCAN12, ZSCAN16, ZYX, ZZEF1
